Organism: Homo sapiens
Source: Harmonizome dataset CM4AI KOLF21J CRISPRi Gene Perturbation Atlas
Set type: gene perturbation
Association: gene-gene perturbation associations by differential expression of gene A following perturbation of gene B
Measurement: gene expression by RNA-seq

Increased expression (247):
LEP, LGALS12, ALDH8A1, LRG1, SLC10A6, SST, POTEF, SCNN1B, HIC1, GUCY2D, ANGPTL7, GJD2, HPD, PTK6, RAB44, ADAD2, RBP4, SCN10A, GRM6, CCDC87, DLK2, LY6K, TMEM121, DYNAP, C1orf141,
MOV10L1, NPIPB8, MOGAT3, CRX, SMIM5, KCNE1, KCNE2, PTGS1, SMPX, MNX1, CD34, HRG, ERAP2, OXER1, TECTB, KRTAP5-7, TMEM132C, NMUR2, C2orf78, IL18R1, RDH8, GPR37L1, TMC3, LGALS4, MYOZ2,
PIK3CG, PLVAP, CIMIP2A, ADGRG1, LEF1, LAX1, FGD2, KLRF1, MS4A4E, HNF4A, AMHR2, OR8D4, PSAPL1, CCIN, CD300LG, LIPJ, LIPG, PTTG2, OR2A25, CTRC, SPINK6, PRR4, C9, GSTM5, LMO1,
OLFM4, TARM1, TIMD4, SLC5A11, BIRC3, SLC25A45, EXOC3L4, GJD4, SCGB2B2, TNNI2, TM4SF1, SOX14, SOX18, OSGIN1, CCNB3, TRPV5, TMPRSS4, VNN2, AKAIN1, OR52P1, KISS1, KLK12, FBXO47, ZFP92, EPGN,
ANTXRL, SEC14L3, CLEC20A, SHISA8, KLHL41, SLC32A1, WFDC6, TMEM207, VXN, ODAPH, MAB21L2, CCDC197, SPEF1, CIMAP1B, OSR1, KRT39, CCNA1, FKBP1C, CNGB1, EOMES, NPY2R, OR2K2, POU4F1, TSPAN19, FOXF1,
CCL25, FAM240A, SIGLEC11, SI, NTN5, EXOC1L, SPDYE8, ZC3H11C, SPATA31H1, AQP7, CDCP2, CD300LF, AVPR1A, LAMP5, LRRC74B, HHIPL2, ARX, FAM25C, ACKR1, VN1R1, MSLN, CIB3, ACSM4, TAS2R42, XCR1,
IFNE, CYP3A43, A1CF, TAF9B, FCAR, ALOX5AP, CSF3R, ZNF132, KRTAP5-11, CIROP, GRIN1, ACCSL, TMEM266, CEBPE, SYNE3, AQP9, KCNK4, RTL5, GNA15, C1QTNF12, LRRC46, PAG1, SELE, PDCD1, SCGB1A1,
STYXL2, ZNF492, C1orf162, TCF7, RCBTB1, UQCC2, H1-5, BMP2K, MRPL19, CD81, SEC63, S100A6, MCM3, OLFM1, SNRPD1, BNIP2, PLD2, KIF4A, BAD, TEKT2, GAGE10, EDAR, ZMYM6, C1S, AXDND1,
CSAG3, HUS1B, RCOR3, TMPRSS15, KCNK6, PRUNE2, DUT, ADPGK, CAAP1, CLUH, ANKRD54, CAPRIN2, YY2, SBNO2, ZZEF1, ATP1A3, GPX1, MAP4K5, MCM5, CERS2, PFKP, CNTNAP3B, NGEF, DAB1, ANKRD11,
PDCD5, TOB1, IFTAP, CAVIN3, RPS20, SLC16A14, CHD9NB, LDB2, MSRB2, MTNR1A, LGALS7B, IARS2, IGDCC4, OPLAH, CYBC1, ITGA4, YTHDC2, CSTF3, SLC38A2, XPA, BMPR1A, NAGPA

Decreased expression (123):
- PCDH20 (protocadherin 20)
- GPAT3 (glycerol-3-phosphate acyltransferase 3)
- APOA1 (apolipoprotein A1)
- MSANTD4 (Myb/SANT DNA binding domain containing 4 with coiled-coils)
- CHRNB4 (cholinergic receptor nicotinic beta 4 subunit)
- PLA2G4B (phospholipase A2 group IVB)
- SERTM1 (serine rich and transmembrane domain containing 1)
- SYTL5 (synaptotagmin like 5)
- PLN (phospholamban)
- ADNP (activity dependent neuroprotector homeobox)
- SPAG6 (sperm associated antigen 6)
- DGKZ (diacylglycerol kinase zeta)
- AQP3 (aquaporin 3 (Gill blood group))
- ACTG2 (actin gamma 2, smooth muscle)
- BTBD19 (BTB domain containing 19)
- C10orf90 (chromosome 10 open reading frame 90)
- FES (FES proto-oncogene, tyrosine kinase)
- CD8B (CD8 subunit beta)
- DDX4 (DEAD-box helicase 4)
- BATF3 (basic leucine zipper ATF-like transcription factor 3)
- EMILIN3 (elastin microfibril interfacer 3)
- NPIPB9 (nuclear pore complex interacting protein family member B9)
- SLC6A3 (solute carrier family 6 member 3)
- AGTR1 (angiotensin II receptor type 1)
- FAIM2 (Fas apoptotic inhibitory molecule 2)
- MB (myoglobin)
- ANKRD53 (ankyrin repeat domain 53)
- FAM240C (family with sequence similarity 240 member C)
- SYT15 (synaptotagmin 15)
- ARPIN (actin related protein 2/3 complex inhibitor)
- TNFAIP6 (TNF alpha induced protein 6)
- B3GALT2 (beta-1,3-galactosyltransferase 2)
- H2BC3 (H2B clustered histone 3)
- ACBD3 (acyl-CoA binding domain containing 3)
- KLHL20 (kelch like family member 20)
- FAM117B (family with sequence similarity 117 member B)
- NBPF14 (NBPF member 14)
- C2orf81 (chromosome 2 open reading frame 81)
- CHAC2 (ChaC glutathione specific gamma-glutamylcyclotransferase 2)
- EFNA1 (ephrin A1)
- TCP11L1 (t-complex 11 like 1)
- PARD3 (par-3 family cell polarity regulator)
- ZBTB21 (zinc finger and BTB domain containing 21)
- SGSM2 (small G protein signaling modulator 2)
- LTBP1 (latent transforming growth factor beta binding protein 1)
- NBPF12 (NBPF member 12)
- NNT (nicotinamide nucleotide transhydrogenase)
- TMEM178B (transmembrane protein 178B)
- NECAB2 (N-terminal EF-hand calcium binding protein 2)
- SPDYE10 (speedy/RINGO cell cycle regulator family member E10)
- RAB9B (RAB9B, member RAS oncogene family)
- ZNF540 (zinc finger protein 540)
- RNF43 (ring finger protein 43)
- RSPH14 (radial spoke head 14 homolog)
- MSN (moesin)
- CUX2 (cut like homeobox 2)
- ISOC1 (isochorismatase domain containing 1)
- CSK (C-terminal Src kinase)
- GLG1 (golgi glycoprotein 1)
- STAG2 (STAG2 cohesin complex component)
- BAHD1 (bromo adjacent homology domain containing 1)
- USP28 (ubiquitin specific peptidase 28)
- MCU (mitochondrial calcium uniporter)
- PITPNA (phosphatidylinositol transfer protein alpha)
- GLUL (glutamate-ammonia ligase)
- ZNF280C (zinc finger protein 280C)
- SAMD4A (sterile alpha motif domain containing 4A)
- PIGP (phosphatidylinositol glycan anchor biosynthesis class P)
- ANKMY2 (ankyrin repeat and MYND domain containing 2)
- MRAS (muscle RAS oncogene homolog)
- FNBP1 (formin binding protein 1)
- GRAMD4 (GRAM domain containing 4)
- DCUN1D3 (defective in cullin neddylation 1 domain containing 3)
- ADAM11 (ADAM metallopeptidase domain 11)
- STAB2 (stabilin 2)
- BCL11A (BCL11 transcription factor A)
- SETMAR (SET and mariner transposase domain methyltransferase)
- DNM1L (dynamin 1L)
- TSSK3 (testis specific serine kinase 3)
- DHFR2 (dihydrofolate reductase 2)
- NTMT2 (N-terminal Xaa-Pro-Lys N-methyltransferase 2)
- ZNF221 (zinc finger protein 221)
- ATF7IP (activating transcription factor 7 interacting protein)
- SLC67A2 (solute carrier family 67 member 2)
- WDR73 (WD repeat domain 73)
- PRIM1 (DNA primase subunit 1)
- UTP25 (UTP25 small subunit processome component)
- RIOK3 (RIO kinase 3)
- SEMA3F (semaphorin 3F)
- ZFP3 (ZFP3 zinc finger protein)
- MCUB (mitochondrial calcium uniporter dominant negative subunit beta)
- PLEKHF2 (pleckstrin homology and FYVE domain containing 2)
- CORO7 (coronin 7)
- ENDOG (endonuclease G)
- SOX4 (SRY-box transcription factor 4)
- GABRG2 (gamma-aminobutyric acid type A receptor subunit gamma2)
- C20orf96 (chromosome 20 open reading frame 96)
- WASF3 (WASP family member 3)
- MANEAL (mannosidase endo-alpha like)
- CLMN (calmin)
- PCGF6 (polycomb group ring finger 6)
- FOXO1 (forkhead box O1)
- PPM1B (protein phosphatase, Mg2+/Mn2+ dependent 1B)
- SGMS2 (sphingomyelin synthase 2)
- C19orf38 (chromosome 19 open reading frame 38)
- IRX3 (iroquois homeobox 3)
- NAPSA (napsin A aspartic peptidase)
- IGSF6 (immunoglobulin superfamily member 6)
- DEPDC7 (DEP domain containing 7)
- ENTPD6 (ectonucleoside triphosphate diphosphohydrolase 6)
- ZNF3 (zinc finger protein 3)
- RNF123 (ring finger protein 123)
- FLNC (filamin C)
- HLA-DQB1 (major histocompatibility complex, class II, DQ beta 1)
- MINDY4 (MINDY lysine 48 deubiquitinase 4)
- TMTC2 (transmembrane O-mannosyltransferase targeting cadherins 2)
- PRRC2A (proline rich coiled-coil 2A)
- RNF113A (ring finger protein 113A)
- ELP3 (elongator acetyltransferase complex subunit 3)
- ST6GALNAC3 (ST6 N-acetylgalactosaminide alpha-2,6-sialyltransferase 3)
- FTH1 (ferritin heavy chain 1)
- CAMKK2 (calcium/calmodulin dependent protein kinase kinase 2)
- YWHAZ (tyrosine 3-monooxygenase/tryptophan 5-monooxygenase activation protein zeta)

Gene list: E2F7
E2F transcription factor 7. E2F transcription factors, such as E2F7, play an essential role in the regulation of cell cycle progression (Di Stefano et al., 2003 [PubMed 14633988]).[supplied by OMIM, May 2008] (NCBI Entrez Gene Database, 144455)
